Organism: Rattus norvegicus
Source: Enrichr library DrugMatrix
Set type: genes differentially expressed in rat or human cells and tissues after a compound
Resource: https://ntp.niehs.nih.gov/drugmatrix/

Up-regulated or higher (332):
Popdc2, Ahdc1, Smco4, Pilrb2l2, Cd14, Ifngr1, Parl, Rnh1, Faap24, Cnot8, Arl4a, Pcna, Bach1, Sp140, Anxa1, Alad, Tspan8, Armc8, Calm2, Hao2, Mob1a, Tubb5, Arpc1b, Ybx1, Hmgn3,
Capg, Anp32e, Kcna2, Ezh1, Rpl12, Laptm5, Arhgdib, Slc66a3, Hmgb2, Il2rg, Taldo1, Atp5mc2, Cpne3, Tnip1, Ebf1, Psme4, Pum2, Ctss, Fam111a, Cd36, Polr2g, Sert1, Swi5, Psme1, Sptbn1,
Cdkn2c, Spcs3, Slc16a1, Atic, Mrpl18, Ctsz, Lbr, Rmnd5a, Cbfb, Smad5, Eif4e2, Cggbp1, Tmed2, Plac8, LOC366772, Lsp1, Tmcc2, Phf21a, C1qbp, Lsm10, H1f0, Canx, Abcb10, Srsf3, Itpa,
Ppp2r1b, Il16, Rnaset2, Trak2, Ivns1abp, Tmem14c, Spag9, Ptprj, Zbtb7a, P4hb, Pttg1ip, Adora3, Cmtm7, Ifit1, Smim14, Etnk1, Fcnb, Glod5, Ncaph2, Chd3, Ghdc, Mpst, Kmt2b, Ubqln4, Gapvd1,
Macroh2a1, Xpo7, Cnppd1, Tmem50a, Abtb1, Ypel4, Ostf1, Nlgn2, Ttn, Fnbp4, Nfkb1, Slpi, Tomm22, Golga7, Sesn1, Slc25a3, Psmb7, Wdr45, Nedd4l, Tsn, Atp1b3, Ogt, Tmbim6, Atosb, Mpp1,
Cox5a, Tle5, Rpl10a, Coa5, Usp3, Jtb, RGD1564906, Lmnb1, Pnp, Ahcy, Pgk1, Abi1, Srsf5, Myo1g, Rfc3, Med1, Acta2, Tmed9, Ppp1r18, Cmpk2, Alox15, Icam2, Shmt2, Hemgn, Pabir1,
Rps3a, Tpt1, Psmc1, Numa1, Galnt2, Gtpbp2, Txnip, Bri3, Hck, Snrpel1, Qki, Olig1, Atp6ap2, Tor1aip1, Cd63, Wipf1, Ppm1b, Dstn, Lamp1, Vps25, Emb, Ldha, Myo9b, Stk10, Hmga2,
Rps10, Csde1, Npm1, Nme1, Serp1, Tspan3, Bap1, Eif4g2, Git2, Hrg, Lig4, Pgam1, Vim, Chst10, Prdx2, Septin2, Rgr, Inhbe, Bst1, Dhrs11, Znrf1, Rbm25l1, Sae1, Scamp2, Derl1,
Nek7, Copz1, Uty, Lrba, Rhoa, Mrfap1, Banf1, Sdcbp, Cnpy3, Dhrs1, Atp5po, Ctse, RT1-DMa, Ibsp, Nnt, Bckdk, RGD1561181, Gpx3, Rab8b, Amfr, Stmp1, Plcl2, Nap1l1, Psmg1, Gpsm3,
Itm2c, Dek, Fem1b, Snx3, Snip1, S100a4, Cnp, Fxyd2, Cox18, Rps17, Selenof, Nup210, Tmed10, Inpp5d, Nploc4, Pklr, Dynll1, Cdr2, Fech, Copa, Hsbp1, Tln1, Myh9, Ndel1, C17h6orf62-ps1,
Gtf2b, Flna, Orm1, Pik3cd, Kmt5a, Map4k2, Bloc1s2, Arhgap45, Supt16h, Stx4, Osbpl9, Capn15, Hnrnpa1, Hp, Utp3, Ttyh3, Atp5pb, Srgn, Slain2, Cdc25b, Ppp1cc, Sgta, Cd53, Creg1, Scn4a,
Prph, Npc2, Atp6v1a, Hipk1, Ap1s2, Anapc2, Sypl1, Cpeb4, Mgat3, Rpl29, Coro7, Ppp3ca, Psma6, Fbxl5, Urod, Lmo4, Nsa2, Raly, Ddx6, Prg2, Cd37, Csrp1, Mrps23, Pecr, Map2k1,
Rack1, Rb1, Rgs19, Papss1, Asns, Cope, Top1, Tyrobp, Kel, Gmfg, Hectd1, Pycard, Tff3, Trim28, Alox5ap, Hopx, Lsm8, Adrb2, Rpl10, Ctbp1, Nedd8, Cdc42, Rhog, Lyz2, Cd47,
Fam76a, Tram1, Dlgap5, Uso1, Babam2, Adam15, Ckap5

Down-regulated or lower (268):
Khk, Btf3, Nudt16l1, Rps20, Nop58, Gtf3c5, Myadm, Bnip3l, Lsm14a, Lamtor2, Hspa8, Rfc2, Fcna, Rpl32, Ccl6, Rpl23, Racgap1, C1qa, Carhsp1, Fth1, Ss18, Cdh1, Ppp1r9b, Hspe1, Cic,
Hprt1, Hmox1, Lsm5, Ip6k1, Tarbp2, Memo1, Wdr1, Clk3, Kgd4, Eif5, Furin, Prps1, Lyl1, Nkg7, Diaph1, Mrpl21, Dnajc8, Jchain, Wdr18, Atg101, Atp5f1d, Ctsf, Gda, Uqcrh, Cotl1,
Sdf4, Eif2s1, Col10a1, Pacc1, Trappc1, Ctla2a, Dennd5a, Ttc1, Ywhah, Emc10, C1qc, Mrpl16, Psme2, Mxd4, Mcm4, Dusp7, Cert1, Atp5f1c, Dnase1l3, Slc40a1, Rsrc2, Lig1, Rps19, Son, Rexo2,
Ddx54, Pth2r, Nid2, Eif4a1, Cox7b, Wbp2, Cxxc5, Rbbp6, Mgmt, Ubl4a, Mmp9, Vsir, Rpl6, Clk4, Cib1, Hnrnpm, Mif, Ptpn18, Tbca, Minpp1, Ran, Psmc4, Rassf5, Mrps11, Polr2i,
Hdac1, Ptpn11, Prpf38b, Rnps1, Tsc22d4, Bpgm, Arl6ip5, Txn1, Cdca4, Tcp1, Septin5, Msrb1, Igfbp5, Oas1k, Rpl39, Hk1, Mrps35, Cyb5a, Immt, Stmn1, Mgst1, Lgals3bp, Pts, Tmem176a, Coxfa4l3,
Pcbp1, Tuba1b, Dnmt1, Snw1, Cstb, Gata1, Ythdf1, Exosc7, Ndufa5, Tagln2, Psmb3, C1h9orf40, Dnpep, RGD1563521, Gjd2, Creld2, Ssr2, Ubr7, Zfand6, Farsb, Arf4, Wscd1, Rps8, Tpm2, Cndp1,
H2az2, Uhrf2, Cln6, Gars1, Hbs1l, Rpl21, Gnb1, Gpnmb, Park7, Tjap1, Nup93, Dnajc9, Mrps12, Baz1b, Sub1, Rbm8a, Prpsap2, Larp4b, S100b, Haus4, Col6a3, Acyp1, Lrg1, Hmbs, Copb2,
Col1a1, Mier1, Etf1, Akap4, Cox7a2l, Nsmaf, Tubb4b, S100a9, Sfpq, Zfp598, Anapc5, Hmgb1, Alas1, Cavin2, Hnrnpk, Cdk1, Atp5mc1, Puf60, Smap2, Tpm4, Vdac2, Rnasek, Spp1, Guk1, Arl5c,
Psma2, Sod2, Vps51, Serbp1, Snrpb, Ubqln1, Timm13, Gspt1, Lcn2, Hmgn1, Fundc1, Rbm17, Ldhal1, Arl8b, Brd7, Dpp7, Glul, Asb6, Uba2, Zfp36l1, Xpo1, Dohh, Lzts2, Mki67, Calm3,
Nsun2, Dync1i2, Lage3, Rsad2, Fbl, Atp5f1a, Ybx3, Sf3b2, Cd74, Ints13, Cxcl12, Cops6, Mrpl43, Lamtor4, LOC685548, Acsl4, Cd44, Churc1, Snrnp200, Tnc, Tacr1, Sparc, Ddx1, Alas2, Tceal8,
Tardbp, Tacc3, Mfn2, Psma4, Mrps25, Mybl2, Ube2v2, Psmb4, Mthfd2, Ptpn6, Tcf19, Rasa3, Cbx5, Mkrn1, Ifrd2, Atp5mc3, Rps11, Bcas2

Gene set: Foscarnet-350 mg/kg in Saline-Rat-Bone marrow-1d
